Perturbed factor: ETV5 (DataSet_03_353)
Species: Homo sapiens
Database: KnockTF
Method: differential expression after knockdown or knockout of a transcription factor or cofactor; direction is not given

Most changed genes, in the source's order (500):
OR51E1, NEUROG3, HEPACAM2, COL13A1, SPINK4, CASP1, IFI44L, TNFRSF9, XAF1, SETBP1, OAS2, UGT2B15, PDZRN3, GPR142, CCKAR, KLK10, VWA5B2, LYPD6B, LRRC36, UBD, B3GNT6, IFI27, ENTPD3, GSTA1, DNAAF9,
SOAT2, ANXA13, C2CD4A, CA8, TTC29, DGKB, OLAH, CTNNA2, HECW2, CLDN18, RIMBP2, NRCAM, MX2, CCL2, SLC6A14, CACNA1H, BST2, UGT2A3, SERPINA3, MUC7, LOC650368, IGFL1, CNKSR2, FFAR2, RSAD2,
SLPI, CLCA4, PCK1, ROBO2, KLRK1, IGFL2, GRM6, ENPP2, TNFRSF19, IHH, KLHDC7B, SLC16A12, PIGR, SAMD9L, SLC14A1, ANKRD20A3P, KRT4, LOC100134317, FAM25A, LGR5, PI3, COL21A1, PCSK1N, RASD2, CYS1,
PLA2G4C, IFI6, DNAH12, RASD1, TRIM22, FRG2B, IFI44, HMGCS2, ZPLD1, SEMA6A, ADAMTS16, LY96, FGFBP1, LOC284412, IL1A, LHFPL3, AGXT, RFX6, PTGER2, C1QTNF8, DLL1, CYP11A1, GPR37L1, LCN2, LRRTM3,
IFI16, PCDHB7, ARHGAP40, C6orf15, HLA-DPA1, FGG, KIF5C, CCL5, ALPK2, VEPH1, GUCA2B, PCDHB12, SNORA80E, FUT5, GBP4, FLJ13224, C1orf105, PCDHB19P, ATOH1, MUC21, PRPH2, NWD2, ANKRD45, FXYD2, FCMR,
SLC26A7, EPSTI1, NRXN2, BCL2L10, CLGN, ELMO1, TMEM98, KRT81, TNC, CXCL8, FRG2, HPD, ANGPT4, CRYBA2, SLC2A2, MOV10L1, LRP3, KLRC2, C3, C6, IGSF5, CALCRL, CLEC2B, MMP13, ATOH8,
CD274, MYB, ACP7, CNTNAP2, DMGDH, TNF, NMNAT2, MN1, NTM, HSD11B1, ARHGAP25, CCR2, SULT1C4, SCGN, CD200, SPX, KRT12, IFIT1, PODNL1, SIX1, PADI2, SUCNR1, VAV3, ADGRL4, OLFML3,
CD109, FBXW10, DDX60, KLK5, KLK7, C8orf34, P2RX7, MIR942, EMX1, HSPA7, RYR3, RSPH14, LRP4, BTBD17, ZG16, GJB6, CCL22, SLC16A2, CLDN16, HCN4, COL20A1, APOL3, SH2D1B, LOX, CHST15,
CSTA, SAA2, ABCA9, KLK8, TH, FLJ36777, CDH16, PCDHB5, LYPD4, NOX5, GRIA3, MAGEC2, ODAM, NKX2-1, ETV5, ADGRF4, IGFL4, PLAAT4, GBP1, TRIM31, IL32, ADRA2A, MMRN2, LAMP3, DACH1,
ZMYND12, GSTA2, ANO3, CD79B, HGFAC, TGM2, IFITM1, REG4, PTPRN2, SCN1B, CACNA2D2, SNORD88A, NNMT, DOK5, IPCEF1, OCM, MIR130B, TOX, TMEM151A, GNG3, KCNT2, POSTN, C10orf55, SULT1B1, ALPP,
NTN1, SBSN, C5orf46, ARMCX2, KRT83, SCEL, NIBAN1, CFH, SYT12, GALR2, RNF186, CFAP65, HABP2, SYT1, ICAM2, PCDHB11, BIRC3, CCDC80, SRPX2, SLC38A11, RSPH10B2, GAGE2A, AKAP19, OLFML2B, SOX2,
IGFBP7, AOAH, HAS2, HERC6, CXCL14, APOBEC3G, STAT4, CACNA1G, TFF3, HVCN1, DCT, RAB3C, TRIM9, NMU, MOBP, FLRT1, SDS, DSCAML1, KCTD16, LOC646471, TMEM132B, APLNR, KCNN3, RFPL2, TMPRSS7,
AFF2, NRP2, CSF2, PRSS41, BCYRN1, LOC407835, HOXB1, NACA4P, PLAC1, ABCB11, SLCO1A2, NR0B2, GMFG, WNK4, IL33, CBFA2T3, PLB1, DRD2, TCF21, IL11, ANKRD1, CACNA1A, CTSS, ANO1, TXNIP,
RP1L1, ATP1A2, GARIN5B, MB, AKR1C1, SPINK5, HYAL4, CEACAM22P, ZNF528, INSRR, CYP4F2, FOXG1, HAP1, ARL9, ANGPT1, IP6K3, FABP1, ITGA10, CX3CL1, TAPBPL, DISP3, CCDC85A, TTR, TNFAIP2, GCNT1,
PSMB9, KNG1, SERPINB7, CAMK2B, HLA-B, FAM167A, BEAN1, C4BPA, OASL, LOXL4, CBS, IL23R, XG, DLX3, P4HA3, TMPRSS11E, KIF19, DPYS, MIR196B, TAC1, NR1H4, PLXDC2, SPRR3, TAAR3P, RBP3,
TMEM204, RHOJ, ARL11, PLA2G3, MIR922, KCNJ5, SPINK13, IGSF11, KCTD4, AKR1C8, NTN3, GIMAP7, ANXA8, FRMD1, DPYSL4, DNASE2B, CLUL1, HLA-C, BEST1, FOXJ1, FGF21, GPNMB, IL33R, NMUR2, VCAN,
CORO1A, FREM1, SMTN, NEBL, AJM1, C1QL1, LAMA2, C20orf202, GNAO1, LINC03040, COL4A4, HES6, TIMP4, IFITM3, C2orf72, STEAP1, APCDD1L, MOXD1, KANK4, ACSM1, CXCR4, MMP19, NCF2, JPH1, CERKL,
OAS1, FGFR3, ATP6V0A4, FRMD4A, HLA-DOB, CIMAP1D, CSF1R, HLA-DMB, SERPINA6, SNORA2C, COL3A1, TPTE2, KRT7, SERPIND1, CLCNKB, SOX5, SHANK3, RASGRP3, RARRES1, CHST4, INSC, IFIT2, TLR3, FAM171A1, CYP4F12,
BGN, FBXO17, ANKRD6, AVPR1A, GPR52, KIF5A, LOC400891, NKX2-2, FZD9, PAH, TRPM8, JAML, KLK9, MIR3918, UPK1A, LGALS9C, CKMT2, MIR423, ZNF541, MIR34A, RND2, KRT16P2, KCNE4, LOC100289511, OBSL1,
LOC100133920, FBLN5, COCH, PVRIG, NPR1, LAMA4, STUM, MESP2, COL24A1, DYDC2, PTPN7, FAM90A25P, FRG2C, ART3, LYZL4, CYP21A2, MASP1, GRIP2, ITPRID1, PLCD4, CSN1S1, HSPA12B, TRPV6, PTGES, DDX60L
